BRD-K64642496_-666_A375_6.0_h_40.0_um
Homo sapiens, Harmonizome dataset LINCS L1000 CMAP Signatures of Differentially Expressed Genes for Small Molecules

Set type: small molecule perturbation
Association: gene-small molecule associations by differential expression of gene following small molecule perturbation
Measurement: gene expression by L1000 assay

Increased expression (38):
PSAT1, CARS1, MZB1, RCBTB2, SARS1, SLC7A11, TPD52L1, GARS1, VEGFA, SLC38A1, GOT1, XBP1, TARS1, DDIT3, SHMT2, YARS1, WARS1, SLC38A2, DDIT4, XPOT, CRABP2, AARS1, RGCC, TRIB3, MGP,
GADD45A, HERPUD1, ATF4, CEBPG, NUPR1, COL3A1, SAT1, ASNS, PCK2, ATF3, NFIL3, DEPTOR, RPS6KA2

Decreased expression (12):
- CCND1 (cyclin D1)
- PLK1 (polo like kinase 1)
- RPS6KA1 (ribosomal protein S6 kinase A1)
- STC1 (stanniocalcin 1)
- ATF5 (activating transcription factor 5)
- BIRC5 (baculoviral IAP repeat containing 5)
- EDNRB (endothelin receptor type B)
- 1060P11.3
- CCNF (cyclin F)
- EFNB2 (ephrin B2)
- AURKA (aurora kinase A)
- CTSC (cathepsin C)
